LJP008 A549 24H-CGP-60474-3.33
Homo sapiens, Enrichr library LINCS L1000 Chem Pert

Set type: genes differentially expressed after treatment with a drug or compound
Resource: https://clue.io/

Up-regulated or higher (113):
FOLR1, TUSC3, CILP, CD9, IL1R1, CPE, EGR1, MMP9, H1-2, LRRC15, KDM4B, PRSS21, AMFR, EPAS1, FAM162A, MEIS1, FRY, ALDH5A1, CD74, STC1, BSG, ECM1, HLA-B, GPNMB, CXADR,
TF, WLS, FTH1, SLC38A1, TIMP3, XIST, SERPINF1, SERPINA1, TMSB15A, TTC3, A2M, PRKCI, COL11A1, CAPG, ZNF91, ASPN, MYCN, GPC3, ACKR3, FN1, EMP1, PDGFRA, CD52, ADH1B, IGFBP5,
FOXF1, MAOA, EIF5A, ISYNA1, LTBP1, IFITM3, PFN2, SDC2, ENPP2, MSLN, CYBRD1, SPON1, NGRN, CKB, AAMDC, PECAM1, PDE4DIP, SELENOP, BLNK, SSR4, SPRY1, IFITM1, GPX3, COL2A1, ITM2A,
MXRA5, SORT1, CDKN1C, PPP1R3C, LCN2, NPTX2, CASP2, SULT1C2, PAK1, LRRC17, EGFR, PEG3, CLU, SNHG32, COLEC12, RGS5, PTGS1, GUK1, FGFR2, BAX, CHI3L1, P4HA1, VNN1, NYNRIN, DKK3,
FBLN1, SPARCL1, JAM2, EVI2A, COL6A1, ST18, FST, CADM1, CTSZ, GPM6A, COL3A1, ANGPTL2, RGCC

Down-regulated or lower (74):
- ADGRG2 (adhesion G protein-coupled receptor G2)
- ALDH3A1 (aldehyde dehydrogenase 3 family member A1)
- AMD1 (adenosylmethionine decarboxylase 1)
- ATP1B1 (ATPase Na+/K+ transporting subunit beta 1)
- AURKA (aurora kinase A)
- BAG3 (BAG cochaperone 3)
- BLMH (bleomycin hydrolase)
- BUB1 (BUB1 mitotic checkpoint serine/threonine kinase)
- CALML5 (calmodulin like 5)
- CDC25B (cell division cycle 25B)
- CEACAM5 (CEA cell adhesion molecule 5)
- CEACAM6 (CEA cell adhesion molecule 6)
- CEP15 (centrosomal protein 15)
- CFLAR (CASP8 and FADD like apoptosis regulator)
- CRK (CRK proto-oncogene, adaptor protein)
- CSE1L (chromosome segregation 1 like)
- DKK1 (dickkopf Wnt signaling pathway inhibitor 1)
- DNAJB1 (DnaJ heat shock protein family (Hsp40) member B1)
- DUSP4 (dual specificity phosphatase 4)
- ESF1 (ESF1 nucleolar pre-rRNA processing protein)
- FASTKD5 (FASTK mitochondrial RNA regulator 5)
- GEMIN4 (gem nuclear organelle associated protein 4)
- GLOD4 (glyoxalase domain containing 4)
- GPX2 (glutathione peroxidase 2)
- GRWD1 (glutamate rich WD repeat containing 1)
- H2AX (H2A.X variant histone)
- HMGCS1 (3-hydroxy-3-methylglutaryl-CoA synthase 1)
- HMOX1 (heme oxygenase 1)
- HSPA1A (heat shock protein family A (Hsp70) member 1A)
- HSPA8 (heat shock protein family A (Hsp70) member 8)
- ID2 (inhibitor of DNA binding 2)
- ILF3 (interleukin enhancer binding factor 3)
- IRS2 (insulin receptor substrate 2)
- JMJD6 (jumonji domain containing 6, arginine demethylase and lysine hydroxylase)
- KIF14 (kinesin family member 14)
- KRT7 (keratin 7)
- LSM5 (LSM5 homolog, U6 small nuclear RNA and mRNA degradation associated)
- LTF (lactotransferrin)
- LY6D (lymphocyte antigen 6 family member D)
- MAGEA3 (MAGE family member A3)
- MAGEA6 (MAGE family member A6)
- MAP2K3 (mitogen-activated protein kinase kinase 3)
- MARCKS (myristoylated alanine rich protein kinase C substrate)
- MMP7 (matrix metallopeptidase 7)
- MRPS12 (mitochondrial ribosomal protein S12)
- MRPS2 (mitochondrial ribosomal protein S2)
- MTUS1 (microtubule associated scaffold protein 1)
- MYBPC1 (myosin binding protein C1)
- MYC (MYC proto-oncogene, bHLH transcription factor)
- NOP56 (NOP56 ribonucleoprotein)
- NRIP1 (nuclear receptor interacting protein 1)
- NUP62 (nucleoporin 62)
- NUP88 (nucleoporin 88)
- NUP98 (nucleoporin 98 and 96 precursor)
- OPN3 (opsin 3)
- PCNA (proliferating cell nuclear antigen)
- POLE2 (DNA polymerase epsilon 2, accessory subunit)
- RAE1 (ribonucleic acid export 1)
- RET (ret proto-oncogene)
- RRS1 (regulator of ribosome synthesis 1)
- SACS (sacsin molecular chaperone)
- SFN (stratifin)
- SLC1A4 (solute carrier family 1 member 4)
- SLC22A3 (solute carrier family 22 member 3)
- SNRPD1 (small nuclear ribonucleoprotein D1 polypeptide)
- SRGN (serglycin)
- SUV39H1 (SUV39H1 histone lysine methyltransferase)
- TFAP2C (transcription factor AP-2 gamma)
- TIMM9 (translocase of inner mitochondrial membrane 9)
- TMX4 (thioredoxin related transmembrane protein 4)
- TOP2A (DNA topoisomerase II alpha)
- TSPYL5 (TSPY like 5)
- VCAN (versican)
- ZDHHC6 (zDHHC palmitoyltransferase 6)
